# CPC013 A549 24H-BRD-K83336168-10.0

Organism: Homo sapiens
Source: Enrichr library LINCS L1000 Chem Pert
Set type: genes differentially expressed after treatment with a drug or compound
Resource: https://clue.io/

Up-regulated or higher (64):
AAGAB, ABCD3, ACAD8, ADAP1, ADAT1, AHCYL2, ALG12, ALG8, AMHR2, ANGPTL7, APOBR, ART3, ATP4B, ATP6V0A1, ATP8B2, BAG3, BCL2, CALCRL, CAST, CCKBR, CD44, CEP104, COMMD8, CPSF7, CYP2A7P1,
ELF5, ETAA1, FGA, FZD9, HADHA, HHLA1, ID4, IFT122, IGHM, ITPR1, KNG1, KRT4, LAMB4, LAMP2, MLLT11, MLNR, NPM1, NPRL3, NR2E3, NRG1, NRXN2, PGRMC1, PPIA, PRCP, PRMT2IP,
PTPN6, PTPRJ, PVALB, PVR, PYCR3, RBMS1, SLC26A1, SMYD3, SOS2, TCERG1, TNFRSF25, TOX4, XBP1, ZNF10

Down-regulated or lower (70):
- ABCA2 (ATP binding cassette subfamily A member 2)
- ADRB2 (adrenoceptor beta 2)
- AGK (acylglycerol kinase)
- AMIGO2 (adhesion molecule with Ig like domain 2)
- APEH (acylaminoacyl-peptide hydrolase)
- APOC4 (apolipoprotein C4)
- ARID5B (AT-rich interaction domain 5B)
- ARSD (arylsulfatase D)
- ASRGL1 (asparaginase and isoaspartyl peptidase 1)
- ATP8A1 (ATPase phospholipid transporting 8A1)
- AUP1 (AUP1 lipid droplet regulating VLDL assembly factor)
- B3GALT1 (beta-1,3-galactosyltransferase 1)
- BECN1 (beclin 1)
- BHLHE40 (basic helix-loop-helix family member e40)
- BIN1 (bridging integrator 1)
- CACNA1D (calcium voltage-gated channel subunit alpha1 D)
- CACNA1I (calcium voltage-gated channel subunit alpha1 I)
- CAPG (capping actin protein, gelsolin like)
- CASP2 (caspase 2)
- CD86 (CD86 molecule)
- CD8A (CD8 subunit alpha)
- CD8B (CD8 subunit beta)
- CERS4 (ceramide synthase 4)
- CHTOP (chromatin target of PRMT1)
- CNPPD1 (cyclin Pas1/PHO80 domain containing 1)
- COIL (coilin)
- CRB1 (crumbs cell polarity complex component 1)
- CRYGA (crystallin gamma A)
- CRYGB (crystallin gamma B)
- CRYGC (crystallin gamma C)
- CTR9 (CTR9 component of Paf1/RNA polymerase II complex)
- CYSLTR2 (cysteinyl leukotriene receptor 2)
- DCLK1 (doublecortin like kinase 1)
- DDR2 (discoidin domain receptor tyrosine kinase 2)
- DECR1 (2,4-dienoyl-CoA reductase 1)
- DNAH17 (dynein axonemal heavy chain 17)
- EGOT (eosinophil granule ontogeny transcript)
- EHD1 (EH domain containing 1)
- ELP5 (elongator acetyltransferase complex subunit 5)
- ENDOU (endonuclease, poly(U) specific)
- EPHB2 (EPH receptor B2)
- ESR1 (estrogen receptor 1)
- FILIP1L (filamin A interacting protein 1 like)
- FLJ42627 (uncharacterized LOC645644)
- FLOT1 (flotillin 1)
- GOSR2 (golgi SNAP receptor complex member 2)
- GPRASP3 (G protein-coupled receptor associated sorting protein family member 3)
- HAUS7 (HAUS augmin like complex subunit 7)
- HDC (histidine decarboxylase)
- HIP1 (huntingtin interacting protein 1)
- IL13RA1 (interleukin 13 receptor subunit alpha 1)
- INF2 (inverted formin 2)
- ING1 (inhibitor of growth family member 1)
- JADE2 (jade family PHD finger 2)
- L1CAM (L1 cell adhesion molecule)
- L1TD1 (LINE1 type transposase domain containing 1)
- MIR9-1HG (MIR9-1 host gene)
- MRPS2 (mitochondrial ribosomal protein S2)
- NPAT (nuclear protein, coactivator of histone transcription)
- NPC1 (NPC intracellular cholesterol transporter 1)
- PGM1 (phosphoglucomutase 1)
- PGRMC1 (progesterone receptor membrane component 1)
- SLC27A3 (solute carrier family 27 member 3)
- SMNDC1 (survival motor neuron domain containing 1)
- STUB1 (STIP1 homology and U-box containing protein 1)
- TIMELESS (timeless circadian regulator)
- TMCO1 (transmembrane and coiled-coil domains 1)
- ZSCAN2 (zinc finger and SCAN domain containing 2)
- ZSCAN5A (zinc finger and SCAN domain containing 5A)
- ZSWIM1 (zinc finger SWIM-type containing 1)
